Set: CC-04-WK34_0.01uM
Species: Homo sapiens
Database: Harmonizome dataset NIBR DRUG-seq U2OS MoA Box Gene Expression Profiles
Description: Dose=0.01uM, Brompheniramine, Histamine Receptor Antagonists targeting HRH1 (Novartis, 6834)
Link: https://pubchem.ncbi.nlm.nih.gov/compound/6834
Set type: drug perturbation
Association: gene-drug perturbation associations by differential expression of gene following drug perturbation
Measurement: gene expression by RNA-seq

Increased expression (11):
PPDPF, RPL31, SERP1, RPLP1, PGP, CDC20, TUBB4B, HSPB1, C19orf33, NDUFB11, MRPS34

Decreased expression (1):
RAB5A
